foxa2 20483781 p15 lung lof mouse gpl1261 gse19204
Mus musculus, Enrichr library TF-LOF Expression from GEO

Study: GSE19204
Set type: genes differentially expressed after knockdown, knockout, mutation or overexpression of the named gene
Resource: http://www.ncbi.nlm.nih.gov/geo/

Up-regulated or higher (566):
Cds2, A230006K03Rik, Ca2, Mgat4e, Cd300a, C5ar1, Pparg, Derl1, Eif4b, Gmppa, Mal, Psd4, Gapdh, Ttyh1, Polr1d, Rgs10, Clip4, Nfam1, Gba1, Mlec, Ctsb, Srd5a2, Slc38a10, Micall2, Bak1,
Slc6a20a, Arhgap19, H2-D1, Plcl2, Cotl1, Slc18a1, Agr2, Wdr55, Syt12, Cystm1, Dock6, Asb11, Gnptab, Nlrx1, 4930435N07Rik, Glrx, Coro2a, Fes, Rab27a, Dao, Gch1, Trhr, Slc6a19, Calcr, C1qa,
Gtf3c4, Dnajb11, Atp6v0c, Rps7, Coxfa4l3, Galnt6, Fgr, Slamf9, Htr6, Ighm, Cyba, Ptpn6, Syt16, Kng1, Syk, Tmem116, Arid3a, Mocs3, Serpina3c, Ighg3, 9230109A22Rik, D13Ertd37e, Il16, Bid, Ankrd22,
Mpzl2, Pml, Gm11149, Parvg, Ifi30, Loxl4, 4930519N06Rik, Angptl8, Erc2, Naaa, Cd5l, Meaf6, Creg1, Prelid1, Adora2b, Lemd1, Msrb1, Ncf2, 1700042D18Rik, Prr15, Tmem242, 4930529F21Rik, Mir9-2hg, Mpzl3, 5830462P14Rik,
Slc27a1, GM3501, Duoxa1, Clec10a, Mms19, Tnfsf13, A230048O21Rik, Tcirg1, L1cam, Plekha2, Adtrp, Ctsd, Ptpn1, Nup50, Pi16, Ttc39a, Prkcb, Dok2, Slamf8, Tgoln1, Ubl5, Lep, Sftpd, Ctrc, Mcemp1,
Pla2g5, Camkk1, AF251705, Cyp4f18, Ada, Hk3, Tifab, Myo1f, Cds1, Ccl9, Cited4, Clec2h, Ctss, Arl6ip1, Slc15a3, Nfkbie, 1600014C10Rik, Prr13, Slc2a3, Serpina3n, Amigo1, Rnf225, Tbxas1, Nfil3, Cd209e,
Igh-VJ558, Matk, Nudt4, Ltc4s, Duox1, Slc23a3, Acp5, Hexa, Celsr3, Ckap2l, Ncbp2, Fgd2, Prmt8, Orm2, Ctsk, Scpep1, Tmem179b, Macroh2a3, Lgals3, 9130004J05Rik, Tec, Bcl3, Zfp961, C85395, Mknk1,
Il12b, Sft2d2, Clec4n, Batf3, Tmem164, Tmem54, Tff1, Zfp385b, Rnase2a, Tns4, Tgoln2, AW121686, Clca1, Mboat4, Snrnp70, BC030867, Fcgr3, AA517841, Tyrobp, Atp6v1b2, Rnf4, Arpp21, Chrna9, D2Ertd173e, Galc,
Tektip1, Ctps1, Spink2, Atp10a, Capn5, Galnt13, Cradd, Rprm, Svs5, 4930563N14Rik, Anpep, Ppp1r18, Pfdn5, Fasn, Trp63, Miip, Actl11, Spaca3, Mybph, Dok3, Nuak2, Ankrd63, Sh2d1b2, D630023F18Rik, Prg4,
4930551O13Rik, Asgr2, Etv3, AI462521, B3gnt7, Sugp1, AB124611, Ccl24, Klk12, Cst3, Psap, Fosl1, Tmem273, Fanca, Lasp1, AU018091, Tmc4, Gm3924, Plet1, Sdf2l1, Derl2, Spc24, C76336, Ltb4r1, Malt1,
Cyb5r3, Ctsz, BC028789, Ikbkg, Ppm1h, Tm6sf1, Gla, Cdc42se1, Sh3bp2, Ywhag, Mbp, Prg2, Spg21, Me1, 5730416F02Rik, Greb1l, Lcn2, Gpnmb, Grn, Man1a, Mgl2, Pold4, Psmb10, 4933439N06Rik, M6pr, Nmral1,
Rab32, Cdk2ap2, Slc5a1, Arhgap9, Laptm5, Apex2, Mt1, Trem2, Adcy7, A130012E19Rik, Troap, Ptgds, Hfe, Adam12, Lin28a, Baat, BB045044, B930036G03Rik, Rps6ka1, Kif2c, Scart1, Sprr2a2, Sun5, Frrs1, Atf7ip2,
Ca5b, Tnfrsf18, Gm6682, Atp1a3, Pld3, 9430012M22Rik, Sla, Caly, Dntt, Prss42, Neu1, Metrnl, LOC100505027, Man2b1, Ptgs1, Slc5a9, Arr3, LOC547349, Sbno2, Trim29, Cd209d, Papln, Tmco4, Clgn, Cxcl16,
Pld4, Ftl1, Cd68, Itgb1bp1, Lhx4, Gpr35, Dnmt3a, Tnfrsf9, Ass1, Pik3cd, Ocstamp, Tlr2, Selplg, Atp9a, Chsy1, Fcrl2, Pgap6, Spns3, Dbnl, Csf2rb, Hcls1, Sfn, Lat2, Chp1, Ormdl2,
Eef1d, Duoxa2, Sirpa, 4930430O22Rik, Il1rn, Ticam1, Cd84, 5033418A18Rik, AU015836, Lztr1, Pex5l, Lce3a, Pirb, Tnpo1, Jpt1, Itgb2, Nckap1l, Rps26, Igfbp7, 5430421N21RIK, Lmo1, F10, Nfatc1, Ncf4, Ube2z,
Stx1b, Fxyd4, Sting1, Capg, Grina, Tmem268, Mcl1, Pbp2, Ccl17, Tmem106a, Otud5, Ccr9, Naaladl1, Csf2rb2, Chrna6, Rassf4, Cacna1f, Gadd45g, Pla2g15, Il31ra, Naip2, Slc26a4, 3830612M24, Gja3, Mlph,
Snap29, Daglb, Bcl2l14, Epx, Gm15472, 9030619P08Rik, Cad, Slfn2, Fermt3, Gpr39, Ddx21, Nasp, Scd3, Ldhb, Stard5, B4galnt1, Cybrd1, Pnpla7, Fbp1, Akt1, Dclk1, LOC101056011, Lypd6b, Tspo, Sack1g,
Mapkapk3, Tmem213, Ccl22, Slc31a2, Eya3, Rnf149, Itgax, Ttll12, Spp1, Alox5, Nrtn, Ms4a6d, 1700016H13Rik, Ubxn11, Or51b6, Prdx3, Tnfsf9, B4galt5, Rimkla, Ndufc2, Aadac, Dcstamp, F2rl2, Klhl32, Mmp12,
Lgmn, Runx3, Adora1, Efhd2, Nrg4, 4931430N09Rik, Slpi, Arpc1b, Prg3, Dpys, Socs1, Vps18, Gusb, Clta, Ccl8, Mroh2a, Mcpt2, Nup62, Akr1b10, F7, Clu, Rab3c, Ldha, Slc2a6, Aqp3,
Gsdmd, Ppfia4, Capn9, Ebi3, Slc16a6, Tnfrsf1b, Rin1, P2rx1, Ninj1, Ctsh, Nadsyn1, Ak2, Cfp, 4632404M16Rik, Akr1cl, Zfp524, Zfhx4, Ftl2-ps, Ctsc, Mpeg1, Tfcp2l1, Scn2b, Lamc2, C130050O18Rik, Nlrp12,
4930557J02Rik, Tsku, Sulf2, Selenoi, Spi1, Gdap1, Chrnb2, Kynu, Ncf1, Gfi1b, Erp29, Entpd1, Lcp1, Rragd, Elf3, Fcer1g, Abcg8, Bend6, Bnipl, 9830004L10Rik, Lap3, Gda, Matcap2, Nubp1, 4933402J07Rik,
Rpain, Polr1c, H2-DMb2, Klk10, Fetub, D5Ertd579e, Renbp, Treml6, Arg1, Mafb, Nectin1, Cd14, Itm2a, Ckmt1, Sst, Serpina11, Rag1, Gnpda1, C86345, Cbl, Pfdn6, Sprr2a1, Gm2a, Pcx, Chat,
Cln3, Adam8, A630081D01Rik, Olfm1, Pla2g4c, Treml2, Hmmr, Siglece, Alox5ap, Osgin1, Cideb, Gjd4, Prr30, Fkrp, Serp1

Down-regulated or lower (340):
Pla2g12b Uggt2 Anapc5 Asxl3 Gsta13 Apela Tiprl Ebf1 Vsnl1 Rpap3 Shld2 Gm13187 Adgrf5 Pot1a Clcn2 Efcab14 Vegfc Fermt2 Agbl3 Camta1 Dmac2l Tatdn3 Tectb A930005H10Rik Cldn10
Cadm1 Gnaq Tmtc2 Tlk1 Zfp597 Gprin3 Plxdc2 Epha5 1810062O18Rik Arl6 Gpld1 Dpy19l2 Aldh6a1 Ubqln2 Plagl1 Ace2 Zbtb37 5730414N17Rik Mgat3 Mff Pgc Insig2 Srsf6 Malat1 Pipox
Gpr155 9130015G15Rik 1810010H24Rik L3mbtl3 C230034O21Rik Sema3e Foxa2 Cplane1 Ca8 Cnrip1 2900072G11Rik Mtdh Unc5d Cacna1d Mbd2 Trmt112 Lrch3 Scn2a Zmat4 Prtg Tmem278 Gstz1 Tmem163 Tjp1 Peli1
Cmtm8 Gpam Fam13c Prrg1 Gsta3 LOC545261 Maco1 Arhgef9 Crlf1 Cttnbp2 Cth Ppp2r3a Usp13 Maf AI448005 Abcb1a Col23a1 Synj2 AW495222 B230354O11Rik Kctd8 Cyp2f2 Gem Gm19990 Fancc
Zfp110 Slc16a11 Tmem150a Sbf2 Cnksr2 Cep78 Cxxc4 Pabpn1 Agk Robo1 Ttc8 Dip2a Maoa Cep72 Gm7334 Map4k4 Nek1 Dxz4 Zfr2 Lrtm2 A130009I22Rik Gnas AI842136 Slc18a1 Mettl15
Prkg2 Btc Zfp286 4930523C07Rik Smyd4 Fmn2 Atp6v1c2 Fam135a Hmgcll1 2900054C01Rik Myh7 1110018N20Rik Lrrc57 Gm11992 Cux2 Mxra7 Trim44 Ehmt1 Kcnq1ot1 Ppp6r2 Xpot Itgb1 BC024659 Aqr 4833422B07Rik
Elapor1 Spop Col1a2 Nedd4 Rxylt1 Wnt10b Fhl4 Yae1d1 Nsun6 Rell1 Aadacl4fm5 Rab40b Caprin2 Fam178b Jam3 Sinhcaf LOC100505066 Btrc Pals1 AU022084 Zfp963 Mlh3 Grem2 Tiparp Epb41l5
Pan2 Irs1 Pogk Shc4 Adgrg6 Lrrc4c Tcf12 4930402C16Rik Ppfibp2 Cdh4 Zc3h15 4833410I11Rik Mrpl47 Zfp711 Zc2hc1a Arl15 Atp7b Ccdc127 Zeb1 Agpat5 Vsig2 Dnal1 Phf21a Nebl Mindy2
1110046J04Rik D630029K05Rik Klhdc2 Ldlrad3 Dgki Swap70 Uchl5 8430436N08Rik Magi2 Atrnl1 4932441J04Rik Tmem132d B230217C12Rik Elf2 Sema3a Plekhg4 4933405D12Rik Cyp4f15 Col4a4 Arxes1 Zmynd8 Bex2 Fhl1 Gphn Sf3b1
Kif2a Gpx8 Cacnb2 Tmem201 9530036O11Rik Slc4a5 Prkab2 Pgrmc1 Khdrbs3 LHFP Gng2 Meis2 Garin5a Iqschfp Tmeff1 Kbtbd11 Rassf9 Ttc3 Gm32819 Ublcp1 Bbs4 BC030870 Hp Smad5 Morf4l1
BC057079 Micos10 Mccc1 Naf1 Ipmk D1Ertd75e Mpv17l 2300010F08Rik Dock9 Bdnf Abca5 Trp53bp2 Rnf125 Myo16 Trim17 Hhip Zeb1os1 Mdm4 Pld1 Bbs10 Acad11 Pir Kifap3 Pakap Arhgap20
Garnl3 Phactr2 Atf7 Etv1 Miga1 Dip2c Tgfbr2 Slc35d3 Dnaja2 Pja2 Cpd Ebf4 1810062G17Rik Shisa9 Nmt2 Zfp612 2410004I01Rik Rgs9bp Spart D4Ertd617e Dffb Slc17a2 Dnm3 Tspan6 Aldh5a1
Ginm1 Sox17 Csgalnact1 Arhgap12 Cog6 Magi3 A730089K16Rik Tbc1d30 Ubap2l Shh Zfp318 Tbx4 Nova1 Lrrn1 Gprasp1 Hsd17b14 Nudt6 Slc35e3 A630052C17Rik 5730507A11Rik Mfn1 Dync2h1 Kras Hykk Tug1
Cobl 4930543E12Rik Kcnq2 BC005561 Pnliprp1 Tpm4 Atr Or51e2 Usp7 Cdh2 Tafa1 Rab2a Plekha5 Osbpl6 Pde8b
